Gene list: MGS785 Murine age14wk myocardium LPS treat v WT GSE44363
Species: Mus musculus
Database: Enrichr library SysMyo Muscle Gene Sets
Study: GSE44363
Set type: genes differentially expressed in disease samples or models against controls
Resource: http://sys-myo.rhcloud.com/

Up-regulated or higher (190):
2410006H16Rik, Ackr1, Acod1, Adamtsl4, Adar, AI607873, Aldh3a1, Ankrd1, Anxa4, Hap1, Art5, Atoh8, B2m, Bin3, Bst2, C1ra, C1s1, Casp4, Ccl2, Ccl5, Ccl7, Cd14, Cd274, Cd38, Cdc42ep4,
Cdkn1a, Cebpd, Chil3, Clec4d, Clu, Cndp2, Cnksr1, Coq8b, Cp, Csf1, Csf2rb, Ctla2a, Ctla2b, Ctsl, Cxcl1, Cxcl9, Cyb561, Dtx3l, Ebp, Ecscr, Efhd2, Lbp, Eif4ebp1, Enc1, Erap1,
Etfbkmt, Fcgr4, Fkbp5, Flot1, Flot2, Fpr1, Gbp2, Gbp3, Gfpt2, Gpr35, Gramd1a, H2-D1, H2-K1, H2-Q6, Hcls1, Hp, Icam1, Idnk, Ifi202b, Ifi204, Ifi35, Ifi44, Ifih1, Ifit1, Ifitm1,
Ifitm2, Ifitm3, Iigp1, Il18bp, Il1r2, Il3ra, Il4ra, Irak3, Irf7, Irf9, Irgm1, Irgm2, Itgam, Jade2, Kars1, Lcn2, Lgals3bp, Lpxn, Lrg1, Ly6a, Lypd8l, Mad2l2, Mitd1, Mpeg1, Ms4a6d,
Ms4a8a, Msr1, Mt1, Mt2, Mvp, Nmi, Nfkb2, Nfkbia, Nfkbie, Ninj1, Nlrc5, Oasl2, Ogfr, Parp10, Parp12, Parp14, Phf11d, Pik3r5, Pla2g7, Plac8, Plin4, Pnp, Pnpla2, Pomp, Prg4,
Psma7, Psmb10, Psmb8, Psmb9, Relb, Ripk3, Rnf213, Rnf31, Rtp4, S100a8, S100a9, Saa1, Saa3, Scara5, Selenbp1, Selp, Sema3f, Sema5a, Serpina3g, Serpina3m, Serpina3n, Shisa5, Slc15a3, Gda, Slfn1,
Slfn2, Slfn4, Slfn8, Snhg6, Xdh, Sostdc1, Sra1, St3gal1, Stat1, Stat2, Stat3, Sting1, Susd2, Syt12, Tap2, Tapbp, Tapbpl, Tgfbr2, Tgm2, Timp1, Tlr2, Tmbim6, Tmem119, Tmem50a, Tmtc1,
Tnfrsf1a, Tnip1, Trim25, Trim30a, Tspo, Uap1, Uba7, Ucp2, Upp1, Usp18, Wfdc21, Xaf1, Zbp1, Zfas1, Zfp593
